Organism: Homo sapiens
Source: Enrichr library RNAseq Automatic GEO Signatures Human
Set type: genes differentially expressed between conditions of a GEO RNA-seq study

Up-regulated or higher (250):
TUSC3 GAS7 TRIM58 HTATIP2 ADCY1 EZHIP ZNF260 SCAND3 SLCO2A1 ZNF137P MAL2 PLBD1 ZNF502 POU6F2 OLFM2 TP53I11 ZNF677 MAGEC1 MARCKSL1 PXDN GSTM3 NFE2L3 EN2 LIMCH1 CHST15
RAI2 SNX10 SEPTIN6 FNDC1 GPC3 IFNGR2 RFLNB KCNH5 EN1 RHOJ RP11-382F24.1 MID2 ZNF618 NEO1 LAPTM4B LHX1 ZNF595 MSX2 SLC12A7 ATP1B1 DNMT3A PCDHGA11 GNAO1 GBP3 CSAG3
CLIC6 SLC24A3 MPZL3 RFPL4AL1 ST6GAL1 AUTS2 DMRTA2 HMGN3 AOAH SH3RF3 ADAM19 GPX7 GAGE1 SUPT16H COL23A1 TC2N SUSD4 THY1 ZNF790 SNRPN RSPO4 EFNB3 MAGEA11 IGF2BP1 TCEAL2
NAA11 ZNF875 DRC11 CA8 DLL1 ZNHIT6 FOCAD HES1 CT47A1 TMEM132D SIX2 PHETA2 SOX1 USP28 MAGEA12 IRX2 GLT1D1 LAMA4 COL4A1 SLC35F3 PCDHA11 PRKCB COCH CADM1 SDK1
HOXC10 GAGE2A RPL5 POU3F3 SFRP5 ATXN1 ZNF880 SMO SLC25A21 SLC7A2 LRRC4B HOXC12 LY75 FOXA1 NRK ERVW-2 CRTAC1 TTC9 MYH10 DAZ2 KSR1 GALNT14 BEND4 ZNF606 ZNF542P
ZNF761 SOX4 PRAME SOBP PCDHGB6 EMB SYK STK32B NLRP5 MAGEA6 ATP10A CHN2 GALNT8 HOXA10 MAGEB2 FLOT1 SCG3 FOXL2 ZNF605 FOXR2 HMGB3 NEFL HS6ST2 GPC4 COX7B2
CNTNAP4 TAFA5 GALC LIN28B CT47A11 TBX5 IGSF3 CNNM1 ZIC5 PCDHB5 FOXQ1 NUDT11 PCSK1 POU4F1 MGMT DSP IGFBPL1 FMR1NB PRKCQ TGIF2 PRDM13 NKX2-4 TENM1 NEDD9 AC012501.3
DUSP22 F2RL1 WSCD2 NFATC1 ELFN1 CDH11 LRP3 FAF1 SFTA3 CMKLR1 ASTN1 TDRD15 APBA2 NUDT10 RP1-321E8.5 GATA4 NNMT EDARADD SULF1 RPL9P8 ZNF711 MTF2 KCNK1 SFRP1 SLC37A1
CHFR COL4A2 CPVL TEX13C ZNF529 EXD2 ZHX2 FAM133A PCDHA6 TUBB2B KCTD15 MAGEA3 HOXA7 NBPF15 CYTL1 PPM1H IGHVII-44-2 GLUD2 TRBC2 GAGE13 NKX2-1 NELL2 TLX3 DAZ4 ZNF28
OTX2 PABPC4L EPB41L3 HOXC13 OLFM1 PAGE5 CYP7B1 RNF130 PAX7 EDIL3 HMGN4 ZNF354C LSAMP SCG2 MAGEC2 MAGEB1 HTR2C KCNJ15 ZNF544 SALL3 CCDC85A LY75-CD302 GBP1 TP53 ST6GAL2

Down-regulated or lower (250):
ABCC9, ABLIM3, AC013461.1, ACOX2, ACSS2, ADAM9, ADCY8, ADGRG1, ADK, AHNAK2, ALDH1A3, ANKRD35, ANO10, ANTXR2, ANXA5, AOX1, APBB1IP, APLP2, APOH, ARHGAP10, ARHGAP22, ARHGEF28, ARHGEF9, ARL2BP, ASPH,
ATP1A2, ATP2B4, AXL, BAALC, BCL2L1, BDKRB1, BHMT2, BLK, BMP2K, C10orf90, C1orf94, CADPS, CAPN2, CARS2, CCR1, CD163L1, CD68, CD74, CDH13, CLCN3, CLU, CNGA3, COL8A1, COMMD6, COPZ2,
CORO2B, CRYZ, CSMD2, CTNNA2, CTSK, CYB5B, DAB2, DCTN6, DDX3Y, DHX40P1, DLC1, DNER, DOCK5, DOK6, DPP4, DSEL, DTNA, DYNLT3, EBF2, EDA2R, EDEM1, EFNB2, EHBP1L1, EIF1AY, EIF2AK4,
ELAPOR1, ELAVL2, ENOSF1, ENPP2, ENTPD4, EPAS1, EPB41L1, ERCC5, EREG, FAM114A1, FAM167A, FAM199X, FCRLA, FGF2, FHAD1, FLNB, FLNC, FLRT2, FOXL1, FRMPD4, GABRG3, GABRQ, GALNT13, GALNT5, GLRX,
GPR180, GRB14, GSAP, HAS1, HCAR2, HGF, HK1, HLA-DPA1, HLA-DRA, HLA-DRB1, HLA-DRB5, HOMER2, IER5L, IGFBP6, IGFL3, IL13RA1, INKA2, IPO5, ITGA3, ITGBL1, KCTD4, KIF13B, KRT80, L3MBTL3, LAT2,
LIG4, LIMD1, LPIN1, LPIN2, LXN, MAGOHB, MAP1A, MAP1B, MAP4, MID1IP1, MME, MMP3, MOXD1, MPP4, MSL3B, MT1L, MTHFD1L, MTMR4, MXRA7, MYL12A, MYL12B, MYOT, MYPN, NALCN, NBPF26,
NCEH1, NCR3LG1, NDRG3, NDUFC1, NES, NIBAN1, NRBP2, NRIP3, NRP1, NTNG1, NUCB2, NUDT5, PAMR1, PAPPA2, PAQR3, PAQR5, PARM1, PCID2, PDE4DIP, PEBP1, PEG10, PLP2, PLPP4, PLTP, PRDM8,
PREX1, PRKAG2, PRKCA, PROCR, PRXL2A, PSG4, PTCHD4, PTPA, PTPN22, PTPRN, RAB27A, RAB3B, RAB3D, RADX, RAP2A, RCN1, RCN1P2, RGS20, RIMS3, RNF128, RPL23AP82, RPL9, RPS27L, RPS2P5, S100A10,
S100A16, SAGE1, SALL1, SARAF, SCARB2, SCD, SEC11A, SELENOM, SEPTIN11, SGMS2, SH2D4A, SH3D19, SHC3, SLC16A7, SLC24A2, SLC25A37, SLC9D1, SMS, SORBS2, SPP1, SPTLC3, SRI, SRPX, ST3GAL1, STAC,
STC1, STEAP3, SUMF1, SVEP1, SYT11, TFPI2, TGFA, TGM2, TMEM154, TMEM158, TMEM200A, TMPRSS15, TNFRSF10B, TNFRSF10D, TPD52L2, TRPC4AP, TUBB6, TUSC1, UGT8, UPF3A, USP53, VAT1L, VEPH1, ZHX3, ZNF385D

Gene list: Mrna-Sequencing Spheroidal Aggregates Electrotaxis GSE115509 1
Study: GSE115509
